Set: BRD-K40175214_torin-1_HME1_24_h_0.04_um
Species: Homo sapiens
Database: Harmonizome dataset LINCS L1000 CMAP Signatures of Differentially Expressed Genes for Small Molecules
Set type: small molecule perturbation
Association: gene-small molecule associations by differential expression of gene following small molecule perturbation
Measurement: gene expression by L1000 assay

Increased expression (113):
NOP53, LAMA3, F13A1, KRT17, 1060P11.3, IRF6, SOX4, SCGB2A2, IDS, DSG2, VNN1, ST6GALNAC2, NAMPT, TNNT1, IL1A, H2AC25, BPHL, IFITM1, ABCG1, CAMK2N1, DKK3, IL1B, SNHG32, MYC, MRC2,
CDK5RAP3, ATP1B1, FEZ1, RPL36, SOD2, AMIGO2, MAGEA3, VAT1, IL18, GOLGA8A, RND3, CCNB1IP1, CTSB, SAT1, RPL31, ZBED2, MAGEA6, MXRA5, FAXDC2, XIST, HBP1, ANKRD36B, SAMD4A, ETHE1, EIF2S3,
MXI1, ANXA1, CRISP3, ABCA1, DUSP4, SPINK2, DST, CALD1, RALGDS, RIOK3, LAGE3, CD44, CXADR, IGFBP7, FBN2, PLAGL1, IMPDH2, MAF, ADAM28, MAFF, TERT, ECHDC2, HLA-E, NDRG1, AREG,
GDI1, DHRS7, ID3, STK38L, TPM1, SLCO2B1, RNASET2, SQSTM1, LAMC2, CD55, BSG, ZNF91, RPL22, EFNA1, GLUL, SLC39A4, PTHLH, TGFB1I1, S100A7, DKK1, AHNAK2, DSP, PRDX2, TOMM20, ZNF277,
KDM5B, LAMB3, CD14, EGFR, DNAJB2, LGALS3, TPP1, SPATA20, HDAC9, CXCL2, MMP1, EIF4B, FHL1

Decreased expression (130):
- ACAT2 (acetyl-CoA acetyltransferase 2)
- AGTR1 (angiotensin II receptor type 1)
- APOBEC3B (apolipoprotein B mRNA editing enzyme catalytic subunit 3B)
- AQP3 (aquaporin 3 (Gill blood group))
- ASPM (assembly factor for spindle microtubules)
- AURKA (aurora kinase A)
- BIRC5 (baculoviral IAP repeat containing 5)
- BORA (BORA aurora kinase A activator)
- BUB1 (BUB1 mitotic checkpoint serine/threonine kinase)
- CCL19 (C-C motif chemokine ligand 19)
- CCNA2 (cyclin A2)
- CCNB1 (cyclin B1)
- CCNF (cyclin F)
- CD36 (CD36 molecule (CD36 blood group))
- CDC20 (cell division cycle 20)
- CDCA3 (cell division cycle associated 3)
- CDCA8 (cell division cycle associated 8)
- CDK1 (cyclin dependent kinase 1)
- CDKN2A (cyclin dependent kinase inhibitor 2A)
- CDKN2C (cyclin dependent kinase inhibitor 2C)
- CDKN3 (cyclin dependent kinase inhibitor 3)
- CENPA (centromere protein A)
- CENPE (centromere protein E)
- CENPF (centromere protein F)
- CEP55 (centrosomal protein 55)
- CHEK2 (checkpoint kinase 2)
- CIT (citron rho-interacting serine/threonine kinase)
- CKS1B (CDC28 protein kinase regulatory subunit 1B)
- CKS2 (CDC28 protein kinase regulatory subunit 2)
- CLU (clusterin)
- COASY (Coenzyme A synthase)
- CXCL12 (C-X-C motif chemokine ligand 12)
- CYCS (cytochrome c, somatic)
- DBF4 (DBF4-CDC7 kinase regulatory subunit)
- DBI (diazepam binding inhibitor, acyl-CoA binding protein)
- DCLK1 (doublecortin like kinase 1)
- DDIT4 (DNA damage inducible transcript 4)
- DDX10 (DEAD-box helicase 10)
- DEPDC1 (DEP domain containing 1)
- DHCR24 (24-dehydrocholesterol reductase)
- DHCR7 (7-dehydrocholesterol reductase)
- DLGAP5 (DLG associated protein 5)
- EAPP (E2F associated phosphoprotein)
- EMP2 (epithelial membrane protein 2)
- FAM13A (family with sequence similarity 13 member A)
- FDFT1 (farnesyl-diphosphate farnesyltransferase 1)
- FGFR3 (fibroblast growth factor receptor 3)
- FIS1 (fission, mitochondrial 1)
- FOXM1 (forkhead box M1)
- GAS1 (growth arrest specific 1)
- GATA3 (GATA binding protein 3)
- GNG11 (G protein subunit gamma 11)
- GTSE1 (G2 and S-phase expressed 1)
- H2AX (H2A.X variant histone)
- HAT1 (histone acetyltransferase 1)
- HJURP (Holliday junction recognition protein)
- HMGCS1 (3-hydroxy-3-methylglutaryl-CoA synthase 1)
- HMMR (hyaluronan mediated motility receptor)
- IDI1 (isopentenyl-diphosphate delta isomerase 1)
- IGL (immunoglobulin lambda locus)
- INSIG1 (insulin induced gene 1)
- IRX5 (iroquois homeobox 5)
- ITGAE (integrin subunit alpha E)
- ITGB1BP1 (integrin subunit beta 1 binding protein 1)
- ITPR1 (inositol 1,4,5-trisphosphate receptor type 1)
- JCHAIN (joining chain of multimeric IgA and IgM)
- KCNE4 (potassium voltage-gated channel subfamily E regulatory subunit 4)
- KIF18B (kinesin family member 18B)
- KIF20A (kinesin family member 20A)
- KIF23 (kinesin family member 23)
- KIF4A (kinesin family member 4A)
- KPNA2 (karyopherin subunit alpha 2)
- KRT15 (keratin 15)
- LAMP5 (lysosome associated membrane protein 5)
- LSM5 (LSM5 homolog, U6 small nuclear RNA and mRNA degradation associated)
- MELK (maternal embryonic leucine zipper kinase)
- MKI67 (marker of proliferation Ki-67)
- MSMO1 (methylsterol monooxygenase 1)
- MYBL1 (MYB proto-oncogene like 1)
- MYBL2 (MYB proto-oncogene like 2)
- NCAPG (non-SMC condensin I complex subunit G)
- NCAPG2 (non-SMC condensin II complex subunit G2)
- NCAPH (non-SMC condensin I complex subunit H)
- NDC80 (NDC80 kinetochore complex component)
- NEK2 (NIMA related kinase 2)
- NET1 (neuroepithelial cell transforming 1)
- NNMT (nicotinamide N-methyltransferase)
- NPY (neuropeptide Y)
- NPY1R (neuropeptide Y receptor Y1)
- NRGN (neurogranin)
- NUP93 (nucleoporin 93)
- NUSAP1 (nucleolar and spindle associated protein 1)
- OIP5 (Opa interacting protein 5)
- PBK (PDZ binding kinase)
- PEG10 (paternally expressed 10)
- PLK1 (polo like kinase 1)
- POLE2 (DNA polymerase epsilon 2, accessory subunit)
- PPP1R3C (protein phosphatase 1 regulatory subunit 3C)
- PPP3CA (protein phosphatase 3 catalytic subunit alpha)
- PRC1 (protein regulator of cytokinesis 1)
- PRKAR2B (protein kinase cAMP-dependent type II regulatory subunit beta)
- RAB5IF (RAB5 interacting factor)
- RAD51C (RAD51 paralog C)
- RBX1 (ring-box 1)
- RGS2 (regulator of G protein signaling 2)
- RRM2 (ribonucleotide reductase regulatory subunit M2)
- SCARB1 (scavenger receptor class B member 1)
- SCD (stearoyl-CoA desaturase)
- SDC2 (syndecan 2)
- SEPHS1 (selenophosphate synthetase 1)
- SMC4 (structural maintenance of chromosomes 4)
- SNAP25 (synaptosome associated protein 25)
- SPAG5 (sperm associated antigen 5)
- SPC25 (SPC25 component of NDC80 kinetochore complex)
- SPP1 (secreted phosphoprotein 1)
- SQLE (squalene epoxidase)
- STEAP1 (STEAP family member 1)
- TACC3 (transforming acidic coiled-coil containing protein 3)
- THAP11 (THAP domain containing 11)
- TK1 (thymidine kinase 1)
- TMPO (thymopoietin)
- TMT1A (thiol methyltransferase 1A)
- TNC (tenascin C)
- TOP2A (DNA topoisomerase II alpha)
- TOX3 (TOX high mobility group box family member 3)
- TPX2 (TPX2 microtubule nucleation factor)
- TSPAN8 (tetraspanin 8)
- USP13 (ubiquitin specific peptidase 13)
- WFDC2 (WAP four-disulfide core domain 2)
- YKT6 (YKT6 vesicular SNARE protein)
